Gene set: trichostatin A-5945
Species: Homo sapiens
Database: Harmonizome dataset CMAP Signatures of Differentially Expressed Genes for Small Molecules
Set type: small molecule perturbation
Association: gene-small molecule associations by differential expression of gene following small molecule perturbation
Measurement: gene expression by microarray

Increased expression (97):
- PLCD1 (phospholipase C delta 1)
- OPTN (optineurin)
- PIK3CD (phosphatidylinositol-4,5-bisphosphate 3-kinase catalytic subunit delta)
- FSCN1 (fascin actin-bundling protein 1)
- EPOR (erythropoietin receptor)
- PEG10 (paternally expressed 10)
- RPL3L (ribosomal protein L3 like)
- ASAP3 (ArfGAP with SH3 domain, ankyrin repeat and PH domain 3)
- RGL1 (ral guanine nucleotide dissociation stimulator like 1)
- IFIT1 (interferon induced protein with tetratricopeptide repeats 1)
- SH3GL3 (SH3 domain containing GRB2 like 3, endophilin A3)
- GEM (GTP binding protein overexpressed in skeletal muscle)
- SERPINB9 (serpin family B member 9)
- RGS2 (regulator of G protein signaling 2)
- FKBP1B (FKBP prolyl isomerase 1B)
- FAM13A (family with sequence similarity 13 member A)
- SIRT4 (sirtuin 4)
- GFPT2 (glutamine--fructose-6-phosphate transaminase 2)
- RIPK4 (receptor interacting serine/threonine kinase 4)
- CYP4F2 (cytochrome P450 family 4 subfamily F member 2)
- SYT11 (synaptotagmin 11)
- ADPRM (ADP-ribose/CDP-alcohol diphosphatase, manganese dependent)
- CDKN2D (cyclin dependent kinase inhibitor 2D)
- ACSBG1 (acyl-CoA synthetase bubblegum family member 1)
- GTF2B (general transcription factor IIB)
- PRPH (peripherin)
- NPC1 (NPC intracellular cholesterol transporter 1)
- EFNA3 (ephrin A3)
- MMD (monocyte to macrophage differentiation associated)
- PKNOX2 (PBX/knotted 1 homeobox 2)
- PLLP (plasmolipin)
- SERPINB5 (serpin family B member 5)
- CDH15 (cadherin 15)
- SNAI1 (snail family transcriptional repressor 1)
- ZEB1 (zinc finger E-box binding homeobox 1)
- HEY1 (hes related family bHLH transcription factor with YRPW motif 1)
- DHRS2 (dehydrogenase/reductase 2)
- ELOVL4 (ELOVL fatty acid elongase 4)
- ITPR1 (inositol 1,4,5-trisphosphate receptor type 1)
- CRISPLD2 (cysteine rich secretory protein LCCL domain containing 2)
- DPYSL4 (dihydropyrimidinase like 4)
- NXN (nucleoredoxin)
- LIMA1 (LIM domain and actin binding 1)
- CYLD (CYLD lysine 63 deubiquitinase)
- CLBA1 (clathrin binding box of aftiphilin containing 1)
- BAIAP3 (BAI1 associated protein 3)
- GLDC (glycine decarboxylase)
- TUFT1 (tuftelin 1)
- KIF5C (kinesin family member 5C)
- ENPP2 (ectonucleotide pyrophosphatase/phosphodiesterase 2)
- FBXL2 (F-box and leucine rich repeat protein 2)
- STON1 (stonin 1)
- LAMP3 (lysosome associated membrane protein 3)
- ZNF204P (zinc finger protein 204, pseudogene)
- NME5 (NME/NM23 family member 5)
- PADI3 (peptidyl arginine deiminase 3)
- KIF21B (kinesin family member 21B)
- GLS (glutaminase)
- DNAI7 (dynein axonemal intermediate chain 7)
- GMPR (guanosine monophosphate reductase)
- SERPINI1 (serpin family I member 1)
- TXNIP (thioredoxin interacting protein)
- FYN (FYN proto-oncogene, Src family tyrosine kinase)
- PMEL (premelanosome protein)
- TIMP3 (TIMP metallopeptidase inhibitor 3)
- ITM2C (integral membrane protein 2C)
- AHNAK2 (AHNAK nucleoprotein 2)
- PCDH9 (protocadherin 9)
- CXADR (CXADR cell adhesion molecule)
- ANGPTL4 (angiopoietin like 4)
- GLRX (glutaredoxin)
- SLC16A10 (solute carrier family 16 member 10)
- TENT5C (terminal nucleotidyltransferase 5C)
- ATF3 (activating transcription factor 3)
- DENND3 (DENN domain containing 3)
- ZCCHC24 (zinc finger CCHC-type containing 24)
- FBP2 (fructose-bisphosphatase 2)
- CCNA1 (cyclin A1)
- C8ORF60
- THEMIS2 (thymocyte selection associated family member 2)
- SPSB3 (splA/ryanodine receptor domain and SOCS box containing 3)
- AAMDC (adipogenesis associated Mth938 domain containing)
- DYRK3 (dual specificity tyrosine phosphorylation regulated kinase 3)
- MAPRE2 (microtubule associated protein RP/EB family member 2)
- SNAI2 (snail family transcriptional repressor 2)
- SELENOP (selenoprotein P)
- HSD17B11 (hydroxysteroid 17-beta dehydrogenase 11)
- HSPA2 (heat shock protein family A (Hsp70) member 2)
- TTLL7 (tubulin tyrosine ligase like 7)
- MARK4 (microtubule affinity regulating kinase 4)
- ZDHHC11 (zDHHC palmitoyltransferase 11)
- ZNF10 (zinc finger protein 10)
- SLC17A7 (solute carrier family 17 member 7)
- CYP46A1 (cytochrome P450 family 46 subfamily A member 1)
- MAP3K13 (mitogen-activated protein kinase kinase kinase 13)
- WDR19 (WD repeat domain 19)
- GRK5 (G protein-coupled receptor kinase 5)

Decreased expression (99):
- PTPN9 (protein tyrosine phosphatase non-receptor type 9)
- GTF2I (general transcription factor IIi)
- BATF (basic leucine zipper ATF-like transcription factor)
- TRPS1 (transcriptional repressor GATA binding 1)
- METTL8 (methyltransferase 8, tRNA N3-cytidine)
- AKAP8 (A-kinase anchoring protein 8)
- CDC50B (cell division cycle 50 P4-ATPase accessory subunit B)
- SFMBT1 (Scm like with four mbt domains 1)
- TRIB3 (tribbles pseudokinase 3)
- CBFA2T3 (CBFA2/RUNX1 partner transcriptional co-repressor 3)
- CCND1 (cyclin D1)
- KMT5A (lysine methyltransferase 5A)
- UBTF (upstream binding transcription factor)
- ADNP (activity dependent neuroprotector homeobox)
- CXCL12 (C-X-C motif chemokine ligand 12)
- IL15RA (interleukin 15 receptor subunit alpha)
- EGR3 (early growth response 3)
- TRMT2A (tRNA methyltransferase 2A)
- CDK5RAP2 (CDK5 regulatory subunit associated protein 2)
- TRIM16 (tripartite motif containing 16)
- MEPCE (methylphosphate capping enzyme)
- FAM30A (family with sequence similarity 30 member A)
- JMJD4 (jumonji domain containing 4)
- WDR4 (WDR4 tRNA N7-guanosine methyltransferase non-catalytic subunit)
- MYC (MYC proto-oncogene, bHLH transcription factor)
- FJX1 (four-jointed box kinase 1)
- NRIP1 (nuclear receptor interacting protein 1)
- AP5S1 (adaptor related protein complex 5 subunit sigma 1)
- CDKN1B (cyclin dependent kinase inhibitor 1B)
- RASGRP1 (RAS guanyl releasing protein 1)
- ZNF573 (zinc finger protein 573)
- ZIC1 (Zic family zinc finger 1)
- SEMA4C (semaphorin 4C)
- BCL11B (BCL11 transcription factor B)
- RALGPS2 (Ral GEF with PH domain and SH3 binding motif 2)
- AMIGO2 (adhesion molecule with Ig like domain 2)
- SREK1 (splicing regulatory glutamic acid and lysine rich protein 1)
- CTCF (CCCTC-binding factor)
- GPR87 (G protein-coupled receptor 87)
- DUSP2 (dual specificity phosphatase 2)
- NALF2 (NALCN channel auxiliary factor 2)
- PRNP (prion protein (Kanno blood group))
- SRSF4 (serine and arginine rich splicing factor 4)
- SMAD7 (SMAD family member 7)
- ITPKB (inositol-trisphosphate 3-kinase B)
- MEX3C (mex-3 RNA binding family member C)
- SLC6A14 (solute carrier family 6 member 14)
- IRS1 (insulin receptor substrate 1)
- SOX12 (SRY-box transcription factor 12)
- ELF4 (E74 like ETS transcription factor 4)
- CASD1 (CAS1 domain sialic acid O acetyltransferase 1)
- INHBB (inhibin subunit beta B)
- GPRC5C (G protein-coupled receptor class C group 5 member C)
- ACKR3 (atypical chemokine receptor 3)
- ZBED1 (zinc finger BED-type containing 1)
- ALKBH4 (alkB homolog 4, lysine demethylase)
- NR2F2 (nuclear receptor subfamily 2 group F member 2)
- RPRD2 (regulation of nuclear pre-mRNA domain containing 2)
- PRR15L (proline rich 15 like)
- SGCG (sarcoglycan gamma)
- P2RY6 (pyrimidinergic receptor P2Y6)
- EFNA1 (ephrin A1)
- ZHX2 (zinc fingers and homeoboxes 2)
- XBP1 (X-box binding protein 1)
- STAG3L4 (STAG3 cohesin complex component like 4 (pseudogene))
- TGIF1 (TGFB induced factor homeobox 1)
- CALHM2 (calcium homeostasis modulator family member 2)
- IRX5 (iroquois homeobox 5)
- ZNF710 (zinc finger protein 710)
- POGK (pogo transposable element derived with KRAB domain)
- FOXA1 (forkhead box A1)
- LMNB1 (lamin B1)
- GATA3 (GATA binding protein 3)
- ZNF692 (zinc finger protein 692)
- TLCD3A (TLC domain containing 3A)
- VPS54 (VPS54 subunit of GARP complex)
- RBM23 (RNA binding motif protein 23)
- NFKB1 (nuclear factor kappa B subunit 1)
- NPY5R (neuropeptide Y receptor Y5)
- ZFP30 (ZFP30 zinc finger protein)
- DKK1 (dickkopf Wnt signaling pathway inhibitor 1)
- GLS2 (glutaminase 2)
- MSL1 (MSL complex subunit 1)
- CTDSP1 (CTD small phosphatase 1)
- GMEB1 (glucocorticoid modulatory element binding protein 1)
- KEAP1 (kelch like ECH associated protein 1)
- FOXC1 (forkhead box C1)
- ACVR2B (activin A receptor type 2B)
- YAP1 (Yes1 associated transcriptional regulator)
- HIVEP1 (HIVEP zinc finger 1)
- LY6G5C (lymphocyte antigen 6 family member G5C)
- ZC3H4 (zinc finger CCCH-type containing 4)
- SETD1B (SET domain containing 1B, histone lysine methyltransferase)
- TSKU (tsukushi, small leucine rich proteoglycan)
- MID1IP1 (MID1 interacting protein 1)
- BRINP3 (BMP/retinoic acid inducible neural specific 3)
- SIDT1 (SID1 transmembrane family member 1)
- TRIM8 (tripartite motif containing 8)
- STC2 (stanniocalcin 2)
